Organism: Homo sapiens
Source: CM4AI KOLF21J CRISPRi Gene Perturbation Atlas, Harmonizome

Up-regulated genes (206):
TLR1, MAEL, C9orf50, SLC39A5, TERB2, FAIM2, CIDEC, CFAP206, AGAP5, PNLIPRP3, GPR153, CFAP299, SHANK2, MAGI2, SPMIP1, FCN3, DOCK3, TBX4, FMO2, C8orf90, TEX101, ATP1A4, H3C2, LY6H, PSORS1C1,
TNFRSF17, BRINP2, CORO6, CBLN3, MAGEB2, SLC45A2, HUS1B, OR52A5, CLEC5A, POSTN, GLYATL3, OSBPL1A, RFK, CCDC144A, CSMD1, AP1B1, TMEM273, HGD, CLEC1A, FGFBP1, OPRL1, LBX2, RALGPS2, DNAAF8, ENTPD3,
OR56A4, TRIM71, FMO1, CHRNG, LGI1, TRPM5, ITGAD, PGM5, TBPL1, STEAP4, FGF3, DRD4, PPTC7, CIMIP2B, ACHE, IL21, MYADML2, TUBA4B, PCDHGB3, GABRR2, RIIAD1, SFRP4, ROPN1L, BBS7, KCNF1,
POMT2, NAA16, TMEM212, ITGA6, CIB4, IRAG2, LRRC26, IL2RB, ALDH3B1, PCDHB2, ST6GALNAC2, CD34, SMPD3, CPLANE1, SEPTIN12, APLP2, SCN3B, NLRP3, ANKRD63, PSKH2, F2RL2, OSR2, HTR1B, GC, TBC1D3L,
DCDC2B, LCN12, TENT5D, FYB2, GATA2, C20orf204, FBXO28, SDHA, OLIG1, DBT, ASB4, ITSN2, NOTCH1, GJB4, C22orf31, LRRC53, LAMA1, MAB21L3, HERC4, NEDD1, CABP7, ADAD2, HLX, ADRB3, CD19,
SLAMF6, PCP2, SIM1, RBM24, CHRNA4, TCAP, TBC1D10C, COL2A1, ZP3, COX4I2, TIMD4, PODNL1, GALNTL5, ZNF557, ANLN, DBH, INSM1, GRAP2, P2RY6, ZNF451, TUT4, DGAT2L6, TBX18, XRCC3, CTNNA1,
CFB, LGALS12, CLDN34, CXCL1, TBC1D31, TNIP3, CLEC4E, MYOZ2, SMCO3, TARS3, NIPAL4, PCDHB6, CDK1, VN1R1, LRRC66, DYNAP, LHFPL5, SPINT3, CXADR, ZSWIM2, KRTAP4-4, UBQLNL, OCSTAMP, DERPC, NXPE4,
MIOX, KCNA2, IRX4, CREB1, C7orf33, TGM7, C1QL3, TAPT1, PNMA8B, GP1BB, BOLA2, MIA, CMTM7, TDO2, CLDN9, PRDM1, GPR27, ZC3H12C, PVRIG, TAS1R1, CXorf58, TRPC7, KLB, MT1A, NCR3LG1,
KCNK9, OVOL3, POU1F1, CFAP65, MIP, KBTBD8

Silenced gene: DMTF1
